Organism: Homo sapiens
Source: Harmonizome dataset LINCS L1000 CMAP Signatures of Differentially Expressed Genes for Small Molecules
Set type: small molecule perturbation
Association: gene-small molecule associations by differential expression of gene following small molecule perturbation
Measurement: gene expression by L1000 assay

Increased expression (33):
ASNS, ASS1, ATF3, CARS1, CBS, CCL4, CDKN1A, CRABP2, DDIT3, DDIT4, DSP, G0S2, GADD45B, HERPUD1, IL1B, IL1R1, KRT5, MARS1, MT1E, MT1F, MT1G, MT1H, MT1X, PCK1, PCK2,
PHGDH, PSAT1, SARS1, SEL1L3, SLC7A11, SLC7A5, STC2, WARS1

Decreased expression (14):
1060P11.3, ATP1B1, FOLR1, H2BC12, HLA-DQA1, HOXC6, LTF, NR2F2, PCLAF, PCNA, RBPMS, SLC12A2, TYMS, VCAM1

Set: BRD-K71489689_2-(4-(tert-butyl)benzamido)-4,5-dichlorobenzoic acid KUC107686N_PC3_24.0_h_10.0_um
